Gene list: CPC008 A375 6H-ncgc00182388-01-10.0
Species: Homo sapiens
Database: Enrichr library LINCS L1000 Chem Pert
Set type: genes differentially expressed after treatment with a drug or compound
Resource: https://clue.io/

Up-regulated or higher (32):
ACTL8 ALDOB AMZ2 ARHGAP12 BID C6orf62 CCR3 CDHR1 CENPC CLDN7 COL4A3 DNPH1 DRD1 DTL EML3 EPS8L2 ERLIN1 GBX2 HSPH1 IGHM INVS KHDRBS3 LOXL1 MELK NPBWR2
NR0B1 NR0B2 PRY PTK2B SYNGR3 TMEM258 TNK2

Down-regulated or lower (27):
- ACSBG1 (acyl-CoA synthetase bubblegum family member 1)
- ADAMTS7 (ADAM metallopeptidase with thrombospondin type 1 motif 7)
- ALDH7A1 (aldehyde dehydrogenase 7 family member A1)
- ANK2 (ankyrin 2)
- B9D2 (B9 domain containing 2)
- BAIAP3 (BAI1 associated protein 3)
- BCAR3 (BCAR3 adaptor protein, NSP family member)
- BEX4 (brain expressed X-linked 4)
- CDKN2D (cyclin dependent kinase inhibitor 2D)
- CLCA2 (chloride channel accessory 2)
- COPE (coat protein complex I subunit epsilon)
- COPS8 (COP9 signalosome subunit 8)
- CPSF7 (cleavage and polyadenylation specific factor 7)
- DPT (dermatopontin)
- LDHC (lactate dehydrogenase C)
- MTCL1 (microtubule crosslinking factor 1)
- NPAS2 (neuronal PAS domain protein 2)
- NQO2 (N-ribosyldihydronicotinamide:quinone dehydrogenase 2)
- NUBP2 (NUBP iron-sulfur cluster assembly factor 2, cytosolic)
- OTUB1 (OTU deubiquitinase, ubiquitin aldehyde binding 1)
- PIP4K2A (phosphatidylinositol-5-phosphate 4-kinase type 2 alpha)
- PPP2R5D (protein phosphatase 2 regulatory subunit B'delta)
- PTPRC (protein tyrosine phosphatase receptor type C)
- PYY (peptide YY)
- TAF6 (TATA-box binding protein associated factor 6)
- TAPBPL (TAP binding protein like)
- TLE6 (TLE family member 6, subcortical maternal complex member)
